Gene set: Adriamycin DB00997 mouse GSE44355 sample 2486
Species: Mus musculus
Database: Enrichr library Drug Perturbations from GEO
Study: GSE44355
Set type: genes differentially expressed after treatment with a drug or compound
Resource: http://www.ncbi.nlm.nih.gov/geo/

Up-regulated or higher (305):
1110002L01Rik 1500004F05Rik 1700086O06Rik 2210008F06Rik 2310035P21Rik 2410002F23Rik 4632404H12Rik 5033423O07Rik 5930433N17Rik 9030619P08Rik 9330151L19Rik 9530053H05Rik A230106O10Rik A530030E21Rik A630026N12Rik AA914427 Ackr3 Actr3b Aen Ahnak2 AI428898 AI447881 AI607873 Aim2 Akr1c12
Akr1c13 Aldh3b1 Alx4 Alyreffm10 Ank Anxa8 Apof Atg2a Atosa AU014678 AU015263 AU015791 AW552393 Bax BB031773 BC028789 BC080696 Bcar3 C130051F05Rik C1ra C78142 Ca2 Calcb Calm4 Cavin2
Ccdc116 Ccl2 Ccl22 Ccl6 Ccl7 Ccl9 Ccn2 Ccnd1 Ccnd2 Ccng1 Ccr1 Cd2 Cd274 Cd300lb Cd300ld Cd80 Cdh1 Cdkn1a Cela1 Chchd2l2 Chn2 Chrnb1 Clec4a2 Clec4n Clec5a
Cnga4 Cntnap4 Colec12 Coq8a Cpa5 Ctdp1 Ctsc Ctse Ctsk Cxcl3 Cxcl5 Cyp27b1 D5Ertd121e D7Ertd413e Dclre1c Dcxr Ddx41 Dglucy Dipk1b Dlx4os Dnaaf4 Dpp7 Eda2r Efemp1 Eif1ad8
Elp1 Ephx1 Eppk1 Eqtn Erbb2 Ereg Exoc4 F2r Fam149a Fcgr3 Fcmr Fcrl1 Fkbp9 Fnip2 Foxg1 Fpr2 Frmd4a Gask1b Gba1 Gm13043 Gm13238 Gm15085 Gm17586 GM19729 Gm2897
Gm3609 Gm6860 Gm829 Gm8369 Gm9564 Gns Gpr176 Gpr34 Grin3b Gstm5 Gstt3 Gzmb H2ac18 H3c14 H4c8 Havcr2 Hemgn Hint2 Hmga2 Hmox1 Hoatz Hsd11b1 Hypk Ifit3 Ifitm3
Ifitm6 Igf2bp2 Ighg2b Iglc2 Iglc3 Iglv1 Il1b Il1rn Ipo4 Itga8 Jchain Kifc3 Kitl Klf4 Klhl42 Klrb1a Kynu Lacc1 Lgals3bp LHFP Lipc LOC100038947 LOC100135765 LOC100503301 LOC100503888
LOC100503923 LOC102634034 LOC433053 Loxl3 Lrp4 Lrrc28 Lrrk2 Ltbr Lyz1 Lyz2 Manba Marchf1 Marchf8 Mdfic Mmp12 Mmp8 Mmp9 Mpeg1 Ms4a1 Ms4a4c Psap Mxd4 Nefh Nhlrc1 Nqo1
Nrn1 Nyx Olfm1 Ovgp1 P2ry14 P2ry2 P2ry6 Parp8 Pcolce2 Pdgfrl Pdrg1 Pgpep1 Phlda3 Pik3ip1 Pik3r3 Pla2g4a Pla2g7 Plch1 Pld4 Pm20d2 Pnpla7 Rbp4 Ppbp Ppic Ppp1r14a
Ppp1r17 Prkg2 Prl2c2 Prnp Procr Psrc1 Ptprr Pwwp3b Pycr2 Rab34 Rnd3 Rnf128 Rpgrip1 Rpl39l S100a4 S100a8 Scin Sectm1a Sema4a Serpina3g Serpinb2 Serpinb6b Serpinb7 Serpinb9b Serpine2
Sh2d5 Shtn1 Sirpb1a Slc11a1 Slc19a2 Slc25a13 Slc26a11 Slc28a2 Slc2a6 Slc66a3 Slco4a1 Smad1 Smpdl3b Snx24 Xdh Spanxn4 Spr St14 Stfa3 Sulf2 Tasl Tceal8 Tcstv2c Tex14 Tgfb1i1
Thbs3 Tinag Tlcd5 Tlr1 Tlr13 Tmed6 Tmem163 Tmem247 Tnfaip6 Tnfaip8l2 Tpp1 Trem3 Ttc8 Tulp4 Tyw3 Ugt1a10 Usp17la Utp20 Vmn1r15 Vpreb1a Vwf Wfdc17 Ydjc Yipf2 Zfp365
Zfp600 Zfp696 Zmat3 Zmynd12 Zscan4a

Down-regulated or lower (295):
Id2, Pglyrp1, Scd1, Il12a, Rmi2, Ankrd9, Blvrb, Hmgn5, Schip1, LOC101056043, Cth, Nupr1, Fam50b, Slc25a18, Tm6sf1, Plcd3, Clcn2, Cxcl10, Nfyb, Acss2, Oip5, Cdc25c, Hmx2, 2310068C19Rik, Phyh,
Lockd, 4933404O12Rik, Selenbp1, Pcdhb6, Zfp473, Smagp, Ppm1e, Cep55, Rnf19a, Brca2, 5033415L01Rik, Nlrp5, Insig1, Bhlhe40, Il18, Mctp2, Kif11, LOC100503297, Hbb-bh1, Mbnl3, Bub1, Hacd4, 4930558J18Rik, 1700025G04Rik, Ttk,
Mki67, Snx25, Pcdhb8, Plin3, Wrn, Smtnl2, Pfkfb3, Ifnz, Aurkb, Spidr, 4930597G03Rik, Spaca9, Myo7a, Hmgcs1, Ier5l, 4930511J24Rik, Ndc80, Cpn1, Mex3b, Tbc1d31, Tanc1, Rnf125, Aldoc, Pf4, BC147527,
Lcn2, Tube1, Aldh1b1, Dusp1, Zfp367, Prg4, AU023617, Fbxo5, Tsc22d3, Bambi, Ankrd37, Parpbp, Mei4, C430045I18Rik, Pxmp2, Dntt, Pabir3, Slc31a1, Rasgrp2, Gale, Plekhg2, Mrc1, Nr4a2, Lifr, Slc43a1,
Rgs1, Ctdspl, 4930486L24Rik, 4930555B11Rik, Socs2, C1qc, Msh5, Phc1, Ero1a, Ier3, Ncapg2, C230014O12Rik, Ets1, 4930470P17Rik, Lratd2, Ctrl, Hmgb1, Adam19, Gpr171, Phtf2, Hmgb2, Hk1, Agrp, Nostrin, Atp4a,
Arhgef39, Pfkp, Adm, Zfand4, Ttc9b, Hspb1, 8430436C05RIK, Rfc3, Gimap7, Prss16, Sgo1, Id3, Insl6, Ifitm1, Atp10a, Tjp3, Ezh2, Bnip3, Dlgap5, Actn2, Gpt2, Stxbp6, Gem, BC022960, P2ry10,
Ermap, H1f4, Syce2, Cenpn, C1qa, Nr4a1, Endou, Cgas, Nabp2, Gpsm2, Tm7sf2, Slc27a4, Ncapg, Pimreg, H2-Q6, Gk5, Emc9, Cpeb2, Mylpf, Cenpe, Neil3, Ddit3, 6430706D22Rik, Primpol, Lcorl,
Lxn, Cenpa, Relb, Dsn1, Rdm1, Gm9790, LOC100503214, Cep152, B130020M22RIK, 4933438B17Rik, Zfp991, C1qb, Cep72, Stil, Plxdc1, Tmem45a, Pdcd1, Apobec2, Stx11, Gm5617, Itm2a, Ckap2l, Nuak1, Eme1, Angptl6,
A130009E19Rik, Hspa1b, Cdkn3, Gls2, Cox7a1, Fos, Egln3, Cfap69, Stk38l, Ptgr1, Enpp1, Hspa2, Uts2r, Cenps, Tsks, BC021614, Pard6g, G530011O06Rik, Esco2, Ripk3, Kntc1, Itln1, Arid5a, Cbr3, Ncaph,
Tesc, Gas2l3, Cox6a2, G2e3, Kif22, Smc4, Prr32, 2700022O18RIK, Slc60a1, Knl1, Pxylp1, Kif4, Dipk2a, Crip1, Siah2, Isg20, Cited1, Atf3, Bbs9, 2700099C18Rik, AW061096, Grhpr, Saxo6, P4ha2, Cd86,
Bnip3l, Sec24d, Plekhf1, Il4i1b, Unc13a, Hmmr, Smc2, BC062258, Rel, Depdc1a, Prdm9, Scrn3, Taf3, Ccnb2, Zfp563, Eaf2, Rbm3os, Fcrl2, Ndrg1, Tspan13, Tspoap1, Zfhx2os, Mgarp, Sipa1l2, Cd69,
Lbh, Fbxo2, Ppp1r3b, P4ha1, Med9os, Homer1, Trib3, 2810408I11Rik, Ankrd34a, Bend5, Akap12, Csrp2, Ankrd33b, H2-Q7, Gimap3, Med12l, Plek, Cytip, 5730453C05Rik, Bard1
